Organism: Homo sapiens
Source: Harmonizome dataset CM4AI KOLF21J CRISPRi Gene Perturbation Atlas
Set type: gene perturbation
Association: gene-gene perturbation associations by differential expression of gene A following perturbation of gene B
Measurement: gene expression by RNA-seq

Increased expression (217):
RAG1, IZUMO1, TIMD4, AQP3, IGFL4, ANKRD63, BATF2, TMIGD3, MEOX2, P2RX7, PPP1R3C, LYL1, STRIT1, BAIAP3, SRL, DNAAF6, EPB41L5, LCNL1, GBX2, TMEM86A, CD1C, SPINK6, PPBP, AKR1C2, EPPIN,
SLC46A3, SERPINA10, ROBO4, GRIN2C, LAX1, CSRP3, CD96, FOLR1, SOX14, GLYAT, LRRC10B, SLC28A3, KCNE1, CPB1, ANKK1, PTK6, OXT, TAS2R10, SH2D6, GSTT2, CA7, TRPV6, REN, CCDC141, PAX3,
LYVE1, SLC16A6, GFAP, MSC, TLX2, MFAP4, MFAP5, SLC23A3, CRYAA, TEX53, SAG, OR52E4, SMCP, BEST3, ABCB11, LGSN, PABPC1L2A, VCX3B, UTS2, FMO3, KRT80, CCER2, NOTCH2NLB, LHFPL7, H2BW1,
GARIN1A, STING1, H2BC1, CAVIN2, SPMIP9, TAS2R60, RGS21, PGLYRP1, DSG1, DTHD1, SECTM1, GAGE2A, ATP13A5, CPNE6, NTRK1, SLCO1B3, SIX6, BBS5, GOLGA6L4, SCRT1, S100B, ARMS2, SPDYE16, C1QTNF9, PRRT4,
SLAMF7, LEF1, BHLHA9, OR2A14, HLF, STAB2, ANKRD65, CAMK2B, HPD, SERINC4, IRGM, BAHCC1, MUC13, SERPINA5, TTC16, ADORA3, EHF, APOB, GP1BB, LRRC46, CCL27, ABCG8, SRRM5, ERICH4, EDN3,
RGSL1, KLK2, PRPH, KRTAP10-2, CAPSL, CLUL1, SERPINB3, ADAM18, WNT4, CXorf58, ZNF835, CCDC174, CCNI2, RGS4, LRRC19, CHIT1, ITGB7, ANKRD55, SIGLEC11, B4GALNT1, PRTN3, SLC38A3, GTF2H4, GCNT3, ABCA6,
CD8A, NR2F1, FXYD3, WFDC11, R3HDML, VWC2L, RP1, FOXB2, TAS2R46, ATP6V0D2, TSKS, TRPM5, APOL5, EPHB3, BOLA2, ONECUT3, SSH3, HCAR1, C9orf50, NUTM2F, CHRNB3, CCDC83, TPH1, GH1, SDSL,
SLC25A24, ACAD11, ANGEL1, PKLR, PAICS, BTG2, LAMB1, ADARB1, VPS13B, KCNJ8, LGALS9, TF, CLDN6, FOXJ2, FMR1, GALK1, TRIM39, TOMM34, SET, TCFL5, SLC6A12, PCDHB12, CARMIL3, REEP6, C6orf52,
EEF1AKMT3, HYAL3, STK10, GGH, PPP1R16B, CD302, AUTS2, SP110, LIG1, THSD4, G6PD, NUAK2, EEIG2, EMC10, CLIC4, ZNF485, ZNF622

Decreased expression (95):
UPK1A, WAS, MYO1H, RGPD1, ZNF296, C1orf116, CXCL17, CYP3A7, MOGAT3, FOXJ3, LRRC61, CABCOCO1, ATP1A4, ATP5MGL, CD38, DCST1, MMP10, LSM11, C1orf146, B3GALNT1, CATSPERD, APP-DT, HNF4G, ELF4, LRRTM1,
ADRB2, HSPB6, SAMD15, NRROS, TNNI1, UBXN10, IFI35, CIDEA, RUMY3, RHPN1, PSMD10, RRH, TEX29, SLC51A, SAXO4, TGFB2, PPP1R15A, SLCO1B1, NKTR, TRMT1L, BCL6B, LYG2, SLC6A15, RNF130, GPC4,
TRIM45, PODXL, CLPTM1, NAA20, RAB25, BMP2K, COPS2, CLU, FBXW11, PGAP4, PRODH, RPL24, BAG4, NPIPA5, APH1A, GTF2H2, CDC42EP2, DOCK10, SAMD14, RTN3, CAPN5, SCML1, SFXN1, EDEM2, MT2A,
KBTBD12, MCM4, MRPL36, ANKRD26, LSM8, STBD1, PUS7, SGCB, SGPL1, SNAPC4, TRAPPC14, RAB8A, CDK10, ITGB1BP1, TEF, TBCE, SUZ12, VAPA, TMEM125, MTMR14

Gene list: NR1D1
nuclear receptor subfamily 1, group D, member 1. This gene encodes a transcription factor that is a member of the nuclear receptor subfamily 1. The encoded protein is a ligand-sensitive transcription factor that negatively regulates the expression of core clock proteins. In particular this protein represses the circadian clock transcription factor aryl hydrocarbon receptor nuclear translocator-like protein 1 (ARNTL). This protein may also be involved in regulating genes that function in metabolic, inflammatory and cardiovascular processes. [provided by RefSeq, Jan 2013] (NCBI Entrez Gene Database, 9572)
